Organism: Homo sapiens
Source: Enrichr library SysMyo Muscle Gene Sets
Set type: genes differentially expressed in disease samples or models against controls
Resource: http://sys-myo.rhcloud.com/

Up-regulated or higher (300):
TOR4A, ALDH4A1, CASP6, PDCD4, SLC14A1, ZFP385A, C3AR1, NIPAL1, GPR25, TPRN, ABTB3, SFXN4, CD55, KCND1, PTPN22, PRXL2A, 1810010H24RIK, PDRG1, RAP2B, AMPD3, PDZRN3, FAM114A2, XKR8, PRG4, JKAMP,
GNPNAT1, PIP5K1A, CYTH1, ZSWIM4, CALCRL, PABIR2, FCHSD2, 9030617O03RIK, 1110012L19RIK, IMPACT, A330021E22RIK, ASAH2, PPIP5K2, CCNJ, RGS4, HYAL1, 1700007K13RIK, TBC1D23, NOX4, SPRR2J-PS, SLC25A36, MYH7, TAS2R143, DNAJA1, ZFP947,
N4BP2, GLP1R, GRAMD2B, D8ERTD82E, TRP53I11, EFNA1, CXCL13, ANGPT2, F2RL2, WBP1L, DCAF4, ZFP943, LXN, INTS2, MIR568, DLG5, 4930528A17RIK, ELL2, ARHGAP29, DUSP3, SELENOP, MAPKAPK3, ACKR3, CASP4, MAVS,
FMR1, ZFP758, ERBB3, PLA2G15, PTPRN, ATP6V0D2, MOSPD1, ETFBKMT, PTPRVP, BTG2, PCDH7, CTNNAL1, USP30, TXNIP, AKAP8L, PRR9, HPGD, FBXL20, CHIC1, ATAT1, PSRC1, MGST2, ARAP2, GLCCI1, PDE4B,
GBP11, KRT13, SYT17, CPT1C, RHOB, TNFRSF10B, RALGDS, UNC5C, MOSMO, CD53, HTR7, FCGR4, PPARGC1A, ITM2A, TRIM12C, 4632434I11RIK, EPHX1, MIRA, SERPINB2, XRN1, ITGA4, SPRR2H, VPS37B, LGALS3BP, MYLK4,
PON3, CCDC8, ZMYND8, ACAD11, PWWP3B, FBXW9, ESR1, NLGN2, GM13212, TSPYL2, HAVCR2, MOCS1, SPSB1, 5430435G22RIK, TECRL, PNMT, GM14698, FKBP14, RIN2, DYRK1B, DPM2, CEP120, SELP, PSMD10, HOXC13,
FAM185A, ZBTB34, TET3, ATP1A3, DDIT4L, EIF2AK2, OLR1, CUL7, IFFO1, TCEAL1, B630005N14RIK, LPL, ALOX5AP, CHMP1B, SREK1IP1, PPP2R2B, F11R, CRABP2, SLC35D2, TENM4, RNF167, ZFP608, CLIP4, MXD4, SERPINE2,
DECR2, EGFR, 1110001A16RIK, PLEKHN1, SESN2, GNE, 1810011O10RIK, NLRP4E, UBE2V2, PI4K2B, PCDHB21, 1810026J23RIK, TRIM13, GM11149, RNF169, BPNT2, NSUN3, ZFP52, DNAJC24, DIO2, GOLGB1, PLAC1, LELP1, SCARNA13, 4833427G06RIK,
IVL, PCDH1, 1600029D21RIK, PEX13, CD36, ZFP354C, TOB1, SPRY2, GJB4, GADD45A, LRRC28, MACC1, NMNAT2, 5730559C18RIK, ARPP21, LRRC32, SLC19A2, ATOSA, FLRT3, CDH10, IQCB1, TMPRSS11BNL, PERP, STMN2, DDIT4,
RAP2C, SCN7A, NYNRIN, STING1, EDA2R, CBR3, INKA2, NDRG4, 2510003E04RIK, CAR6, BBS4, MMP19, NHLH2, PGPEP1, ZFP946, THBD, KDM5B, IFT70B, GSAP, DCXR, GGCT, TMEFF1, KLHL30, UGT1A7C, ESCO1,
PARM1, TAMALIN, METTL6, HGF, DCN, KLHDC1, E130311K13RIK, PTGR2, P2RX7, SACK1B, HEY1, USP17LA, ANKRD12, TRP53INP1, GABRB2, FBXO33, UBFD1, PEX5, ELF1, KLHL42, FBXO25, RANBP6, TMPRSS11F, PRR5, IGFBP3,
SPRR1B, ARMCX1, WDR19, STRADB, EPHA1, TNRC6A, DHRS9, RGS16, RNF185, SLC4A11, ADAM19, INHA, PCMTD2, GPCPD1, SEMA6D, PUS10, GNPDA1, NR1I3, CD1D1, CCNC, SLC16A4, KDSR, MMP9, ACBD5, CXCR6

Gene set: MGS287 C2c12 myoblast overexpression miR365 v control GSE26764
Study: GSE26764
